Organism: Mus musculus
Source: Enrichr library Disease Perturbations from GEO
Set type: genes differentially expressed in disease samples or models against controls
Resource: http://www.ncbi.nlm.nih.gov/geo/

Up-regulated or higher (249):
2410002F23Rik, 5730408K05Rik, Acaa2, Aco2, Actn1, Adam19, Adh5, Adsl, Agfg1, Ahnak, Akr1a1, Akr7a5, Alad, Aldoa, Anxa11, Ap3b1, Apoe, Atp5c1-ps, Atp5f1c, Atp5f1e, Atp5mk, B2m, Btf3, Bzw2, C1qa,
C1qb, C1qc, C3, C4a, Ccl8, Cct4, Cct5, Cct8, Cdca7, Cdk2ap1, Cdk4, Chchd3, Chd4, Cnbp, Cnih1, Cox5b, Cpt1a, Crip1, Ctps1, Ctss, Cxcl13, Ddit4, Desi1, Dnaaf10, Dscaml1,
Dtx1, Dynlt1a, Eef1d, Eif2s1, Eif3d, Eif3g, Eif3l, Elovl5, Endou, Eno1b, Entpd4, Erh, Fasn, Fbl, Fbp1, Fkbp5, Galk1, Gapdh, Gar1, Gas5, Gdpd3, Ggta1, Glrx3, Gm10221, Gm11353,
Gm11847, Gm15772, GM20341, Gm6570, Gpc1, Gpi1, Gpn1, Gsk3a, Gstp1, Gzma, H2-T13, H2-T22, Hba-a1, Hba-a2, Hbb-b1, Hbb-b2, Hes1, Hint1, Hk1, Hmgn1, Hnrnpd, Hpcal1, Hprt1, Hsp90ab1, Hspa9,
Dap, Id2, Ifi203, Ifi211, Igkc, Igkv6-23, Impdh2, Inppl1, Itpr2, Laptm4a, Larp1, Ldha, Lef1, Lgals3bp, Lmo4, Macir, Mdh2, Mfhas1, Mia2, Mrps34, Mt1, Mt2, Mtmr9, Mtv43, Naga,
Nav2, Ndufb5, Ndufv1, Nhp2, Myc, Nop56, Notch1, Notch3, Npm1, Nt5dc2, Nucleolin, Nutf2, Pabpc1, Pabpc4, Pcbp2, Pdgfrb, Pgam1, Pgk1, Pgls, Phlda1, Phpt1, Pkm, Plac8, Pltp, Polr2f,
Ppp1r14b, Ppp1r21, Prdx1, Prmt1, Psat1, Psma2, Psma3, Psma4, Psma6, Psmb10, Psmb3, Ptcra, Ptpn22, Pycr2, Rack1, Ran, Rars1, Rbm3, Romo1, Rpl10, Rpl10a, Rpl13, Rpl13a, Rpl19, Rpl22l1,
Rpl23a, Rpl27a, Rpl3, Rpl34, Rpl36, Rpl37, Rpl41, Rpl5, Rpl6, Rpl7, Rpl7a, Rpl8, Rplp0, Rps10, Rps17, Rps18-ps6, Rps19, Rps2, Rps23, Rps24, Rps26, Rps27a, Rps28, Rps3, Rps4x,
Rps6, Rps7, Rsl1d1, Saa3, Sbf2, Scd2, Sdhd, Serp1, Sf3b6, Slc11a2, Slc25a39, Slc25a4, Slc29a1, Slc7a5, Snhg1, Snx6, Spats2, Sptssa, Srm, Srp9, Ssrp1, Sumo3, Taf1d, Tagln2, Tcf12,
Tcrg-C, Tkt, Tnnt1, Tpi1, Trbv1, Trbv3, Trgv2, Trgv3, Tspan9, Tsr1, Tubg1, U2af2, Uqcr10, Uqcrb, Uqcrc2, Uqcrq, Vars1, Vmp1, Xrcc6, Ybx1, Ywhaq, Zap70, Zfp36l2, Zfp706

Down-regulated or lower (351):
Tuba1c, Elavl1, Trim11, Bcl6, Tcrb-J, H2-Q7, Top2a, Mprip, Tbxa2r, Atp6v0c, H2-D1, Smc4, Stmn1, Thy1, Cd52, Tubb5, Supt4a, Cdkn2d, Dusp2, Cd1d2, Rpa1, Ankrd28, Clk3, Trpc4ap, Icam2,
Wbp1, Lcp2, Satb1, Laptm5, Myh9, Pabpn1, Sh3gl1, Ighm, H6pd, Ccng2, Capn3, Tle5, Copb2, Cks2, Ccnl2, LOC381765, Emp1, S100a13, Cog6, Inpp4a, Nherf1, Dck, Adcy6, Cd47, Flii,
Arf1, Cnot2, Cript, Ddx5, Ubc, Eif1, Tsc22d4, Jund, H2-K1, Cdk1, Clk1, Arln, Rasal3, Atp2a3, Fam117a, H1f10, Hmgb1, Septin7, Cd8a, Fermt3, Rplp1, Mif4gd, Polr2a, Rgcc, Lgals1,
Nomo1, Fkbp8, Idh2, Cyfip2, Ccna2, Znrf1, Rxrb, Cyb5a, Nfkbia, Cbfb, Rnasek, Egr2, Mark2, Id3, Dgka, Uqcrh, Tnfrsf18, Il16, Actr3, Ptms, Plxnd1, Gng5, Map1lc3b, Rbm38, Anxa2,
Snrp1c-ps2, Gabarap, Gpr162, Midn, Dynll1, Hgs, Prkcb, Crlf3, Add1, Ypel3, Tuba1b, S100a10, Mxd4, Twf2, Lbr, Rps16-ps2, Sesn1, Cd3e, Tln1, Ywhah, Myl12a, Txnip, Itpkb, Rpl37a, Mcrip1,
Nsg2, Pum2, Surf4, Ctdsp2, Sun2, Ifngr1, Ccr9, Atp5po, Top1, Lrwd1, Arhgdib, Lrch4, Ubl5, Syf2, Abhd8, Lsp1, Kif11, Mknk2, Snrpb, Arhgap45, Plp2, Gm10845, Tspo, Rad21, Ccnf,
Ap3s1, Maf1, Cd4, Eeig1, Cnot1, Tmpo, Ezr, Fscn1, Apbb1ip, Pptc7, Tmod3, Trim27, Galnt2, Hcn2, Myb, Kdm3b, Hp1bp3, Cyba, Ramp1, Lck, Gmfg, BC017643, Tubb2a, Ogt, Pcna,
Rnf5, Ccnb2, Ssbp2, Emg1, Reep5, Ezh2, H2-T11-ps, Pim1, Sla, Was, Mir142hg, Selenoh, Hdac7, Il17ra, Tmsb4x, Llgl1, Tmsb10, Tcf7, Itgb2, Atp1b3, Anxa5, Scamp3, Ero1b, Slfn2, Ctcf,
Rnf10, Nbeal2, Cfl1, Epc1, Smarcd2, Ptprcap, Trir, Bud31, Rps27rt, Anp32e, H2-Eb1, Trav9d-3, Stk38, Cd5, Arhgdia, Spns1, H2-K2, Cytip, Oga, Tram1, Btg2, Gps1, Itk, Fam120a, Tuba1a,
Csnk1g2, Rabac1, Msn, Rag2, Grk6, Cd3g, Sit1, Plk1, Arpc3, Rpia, Rhoh, Gnb2, Ets2, Gsn, Jak1, Calm2, Rgs14, Dnai4, Gm3724, Hibadh, Mbtps1, Gabbr1, Gpsm3, Gnai2, Saraf,
Acyp1, Cd6, Ftl1-ps2, Csrp1, H2ac6, Clic1, Ctsl, Gimap4, Cd8b1, Rmnd5a, Sidt2, Selenot, Arhgef1, Anapc5, Rnf167, Chd1, Ywhaz, Srsf2, Rassf5, Ddx17, Dntt, Etnk1, Ppia, Zfp644, Mbnl1,
Kif22, Itm2a, Hmgn2-ps1, Gltp, Rps11, Selplg, Smdt1, Cd74, Edf1, Cdc20, Shisa5, Rab8a, Ppp4c, Ppp1r18, Gtf2b, Dhrs3, Atl2, A630038E17Rik, Cerk, Btg1, Plk3, Ubb, Sema4d, Ewsr1, Taf1c,
Rag1, Bcl2l1, H2-T18, Coro1a, Cd48, Kcnh2, H2ax, Actb, Ccnd3, Nsmce1, Snx3, H2-Aa, Mef2d, Rac2, Brox, Oaz1-ps, Mcl1, Stx5a, Trim25, Arl6ip1, Basp1, Gnas, Ltb, Calm1, Gdi1,
Ppp2r5a, Cd99, Jpt1, Ldb1, Ctsd, Ppp3r1, Smarca4, Trim59, Tomm34, Pcid2, Arpc1b, Gtpbp2, Sf3a2, Mast3, Cxxc1, Actg1, H2az2, Socs1, Stag2, Gtf2h4, Hspa8, Cbx4, Arid1a, Myl12b, Arf5,
Rsrp1

Gene list: Thymic Carcinoma C0205969 mouse GSE2501 sample 344
Study: GSE2501
